Set: Itraconazole-1093 mg/kg in Corn Oil-Rat-Liver-0.25d
Species: Rattus norvegicus
Database: Enrichr library DrugMatrix
Set type: genes differentially expressed in rat or human cells and tissues after a compound
Resource: https://ntp.niehs.nih.gov/drugmatrix/

Up-regulated or higher (315):
Mafb, Msrb1, Idh3g, Samm50, RGD1563521, Gnb1, Hand1, Serpind1, Tnfrsf9, Serping1, Acsl4, Tst, Ppp1cc, Klc4, Cmpk1, Polg2, Pemt, Sdhb, Tacr1, Myd88, Prelid1, Suclg1, Emc6, Psma6, Dmgdh,
Mrps31, Rbm25l1, Cfi, Il6r, Selenop, Sds, Nudt21, Asgr2, Psmb3, Hspa13, Rnf139, Fkbp1a, Cbs, Acaca, Tat, Echs1, Pdk1, Sult1b1, Prodh2, Hacl1, Stard10, Cyb5b, Cideb, Clpp, Cox7b,
Acads, Hspe1, Fah, Pkdcc, Ppcs, Mrfap1, Herpud1, Ece1, Ugt2b15, Rpl10a, Ndufa5, Cib1, Psmd6, Ndufb8, Nipsnap1, Eif2s1, Nptxr, Taldo1, Pitpnm1, Hipk1, Slc2a2, Psmc4, Cdo1, Rab3ip, Abhd14b,
Odc1, Pah, Mpdz, P4hb, Fbp1, Tuba1b, Uox, Azgp1, Pex14, Cebpa, P4ha2, Cpt2, Ahcy, Nnt, Slc25a3, Gnmt, Ppp2ca, Fkbp11, Atp1b1, Csde1, C18h18orf32, Glyatl2, Nedd4, Atp5f1d, Cd302,
Iah1, ARD1, Cyp2c22, Stap2, Hsd17b12, Fgb, Proc, Bach1, Slc27a2, RGD1561181, Cycs, Tmem126a, Bhlhe41, Cenpi, Cited4, Ybx1, Tnf, Sec22b, Atp5po, Lyve1, Rexo2, Eef2, Hsd17b6, Akr1d1, Sdf2l1,
Acadvl, Dhrs1, Phb2, Ptgis, Ftcd, Khk, Cidea, Ipo7, Ak3, Gstm1, Dstn, Usp2, Tmem14c, Serp1, Fmo3, Alb, Timm13, Rpl39, Creg1, Agt, Atp5pb, Isyna1, Vkorc1, Gspt1, Slpi,
Igfbp2, Hp, Enc1, Hprt1, Ppif, Ssr2, Lcat, Hspa5, Slc31a1, Eif4a1, A2m, Apoa1, Retreg1, Zfp354a, Atp5mc2, Tnfsf12, Abcc6, Pgam1, Pold4, Bsg, Puf60, Arrdc2, Grpel1, Fmo5, Tmem41a,
Mrnip, Serpina3n, Manf, Srm, Bnip3l, Dohh, Smim14, Klf9, Ppa1, Timm17a, Psmg1, Psmc5, Myadm, Hoga1, Col4a1, Dnajc3, Trir, Sert1, Ssr3, Psme1, Orm1, Agpat1, Cox5a, Abcb11, C1qbp,
LOC679725, Mgp, Npm1, Per1, Mcrip2, Copa, Nedd8, Slc3a2, Guk1, Mcee, Unc5a, Slc25a33, Exosc5, Ppp2r1b, Arhgap21, Mtch2, Rps3a, Acadl, Thnsl2, Rpsa, Cisd3, Hpn, Pttg1ip, Gabarap, Ube2b,
Fkbp5, Slc37a4, Rpl12, Mpnd, Sptbn1, Pxmp4, Uso1, Polr2i, Tmem38b, Pgls, Dhdds, Rps10, Tsku, Slc25a20, Rpl29, Csad, Pfkfb1, Babam2, Tmub1, Prkar2a, Gys2, Ube2g2, Ivns1abp, Pdia4, Fbxo21,
C4bpa, Mgat2, Hspa8, Ccdc12, Pitpnb, Tmed7, Igfbp3, Rps15, Bzw1, Ncln, Reep6, Copz1, Mag, Ywhah, Ndufs7, Cyp17a1, B3galnt1, Tpt1, LOC120101643, Prdx4, Aspa, Ppp1r3c, Rps6, Cxadr, Akr1c14,
Ddx1, Arf5, Cope, Ica1, Cog2, Sult1a1, Mat1a, Prph, Rdh16, Psmb7, Mtor, Sar1b, Nudt4, Psma1, Ldlr, Klf15, Hal, Hmgcr, Copb2, Rmdn3, Serpina3m, C1h11orf58, Glul, Pnpla2, Slc49a4,
Uqcrh, Ethe1, Tmed2, Gdi2, Ace, Pcsk6, Sephs2, Sec31a, Slain2, Canx, Jagn1, Rps19, Atp5mc1, Tp53i13, Zfp189

Down-regulated or lower (285):
Depp1, Swi5, Mrps7, Nlgn2, Tmem150a, Ninj1, Cyp3a18, Pbld1, Pxmp2, Cyp51, Tmem205, Cd14, Gbe1, Sdc2, Ankrd46, C2, Aldh6a1, Pck1, Rmnd5a, Txndc12, Gucy1b2, Rbp1, Sypl1, Nr1h3, Acat1,
Dhrs3, Use1, Tgm2, Nme3, Ugp2, Zfp36l1, Osgin1, St3gal6, Nit2, Gsta3, Cpb2, Gne, Cp, Adtrp, Txn1, Oaf, Atp5mc3, Slc25a25, Pnrc1, Klkb1, Fads1, Apoc1, Etfb, Glod5, Kynu,
Psme4, Clu, Aox1, Nrep, Katnbl1, Pabir1, G0s2, Acsl1, Avpr1a, LOC100910973, Kank1, LOC120102456, F10, Slc25a30, Sult1e1, Atp5f1c, Degs1, Mgat4b, Pgrmc2, Slc10a1, Fcna, Gck, Rpl32, Pigr, Psmd12,
Nfe2l2, Cnppd1, Inhbe, Echdc2, Rps20, G6pc1, Pmvk, RGD1565157, Cyp2a2, Hnrnpm, Cxxc5, Ldhal1, Mrps5, Stac3, Calm2, Ubl3, Nr1h4, Apcs, Hrg, Dapk1, Map2k5, Ephx1, Atp6ap2, Cops9, Sccpdh,
Cdh1, Aif1, Rarres2, Pyroxd2, Ankrd13c, Vegfa, Shfl, C3, Kcna2, Tyrobp, Crot, Icam1, Hadhb, Arl2bp, Apoa5, Yipf1, Gars1, Spp2, Kat2b, Coa5, Npc2, Amacr, Popdc2, RT1-Da, Isca2,
Dram2, Sod1, Hmga2, Dlc1, Vrk3, Pacc1, Rbis, Ccl6, Nsdhl, Prkd3, Mif, Cpn1, Xylb, Rpl23, Dnase1l3, C1qc, Tmem176a, Bcap31, Stbd1, Grhpr, Perp, Immt, Hsd17b2, Bkgd, Cdc42,
Apoa2, Upb1, Insig2, Pon2, Rps8, Marchf6, Stt3b, Lage3, Cavin3, Vps51, Baat, Pgap6, Adi1, Cyb5a, Rida, C4bpb, Fcgrt, Acaa2, Itm2c, Apoe, Crym, Gstt3, Hadh, Lipc, Slc19a2,
Dpys, C13h1orf115, Nupr1, Ibsp, Lgals8, Stmn1, Itih3, Rnls, Carhsp1, Comt, Tspan12, Stmp1, Adora3, Cyp1a2, Tsc22d1, Slc39a8, Plekhb1, Anapc11, Scp2, RGD1564906, Cd74, Rrp7a, Ces1c, Kmo, Fahd2a,
Rnase4, Tram1, Ddc, Tmem256, Dus1l, Rfc1, Acox1, Acly, Sparc, As3mt, Cyp3a23-3a1, Dcxr, Ang, Clpx, Maob, Cyp2e1, HSD3B, Vtn, Ei24, Fabp7, Akr7a3, Ugdh, Lrp1, Fbxo9, Hmgcs1,
Mgmt, Sult2a1, Arhgef19, Nt5e, Mgst1, Pon1, Serpina10, Asgr1, Aadac, Rnf128, Wfdc2, Mtarc2, Alad, Fabp1, Fetub, Ldha, C9, Hao2, Mpc1, Slc38a3, Cxcl12, Ghdc, Snw1, Gclm, Decr1,
Slc22a1, Otc, Cept1, Zfand6, SULT1C1, Cyp2c11, Acadm, Enpp3, Rpl6, Asic3, Retsat, Itih4, Tmem97, Sdf4, Smpdl3a, Hsd3b7, Atp5f1a, C1qa, Pecr, Rpl10, Dnpep, Acaa1b, Chmp5, Plpp3, Nipsnap3a,
Pdia5, Cth, Sub1, Slco2b1, Cyp2c6, Aldh3a2, Ehhadh, Ca3, Fth1, Adipor2
